# Larotrectinib_HepG2/C3A

Organism: Homo sapiens
Source: Harmonizome dataset Tahoe Therapeutics Tahoe 100M Perturbation Atlas
Set type: drug perturbation
Association: gene-drug perturbation associations by differential expression of gene following drug perturbation
Measurement: gene expression by RNA-seq

Larotrectinib perturbation in HepG2/C3A cell line (Tahoe Therapeutics)

Increased expression (100):
APOB, ITGA2, AKAP12, IGFBP1, IGF2, SERPINA1, SVIL, C3, SPTBN1, DSPP, PLCB1, SERPINE1, P4HB, SAMD4A, MYH9, MAP4K4, RAI14, NKD1, ERRFI1, MAML2, HSP90AB1, EEF1A1, DCBLD2, FAT1, AFDN,
ASAP2, TF, BCL2L1, NRIP1, SLC2A3, VMP1, SMAD3, EEF2, TGFBR2, SPATS2L, WWTR1, KALRN, MDM2, LRMDA, TPM1, DNAH17, MACF1, FN1, YAP1, CFB, TNFAIP3, ATP11A, PRAG1, HSPD1, BAIAP2L1,
EGR1, ACSL5, ZMIZ1, PTPRG, TANC1, FOXO1, OSMR, CTNNA1, FARP1, OSBPL10, ITGB5, RPL3, UBASH3B, DIP2B, ABTB3, NPM1, ZFHX3, A2M, EIF3A, PALM2AKAP2, RRBP1, HSPA8, GPAM, RALGAPA2, HSP90B1,
ARID2, PEG10, TNFSF14, IMMP2L, BNIP3, HIF1A, CTDSPL, LRRC1, EIF4B, AOPEP, MXRA7, SCAF11, KIF5B, RASGRF2, SRRM2, FNDC3A, DOCK5, CNKSR3, PTP4A1, RAPGEF5, ATXN7, SLK, RNF43, NEDD9, BRD7

Decreased expression (100):
- APOA2 (apolipoprotein A2)
- TPT1 (tumor protein, translationally-controlled 1)
- GAPDH (glyceraldehyde-3-phosphate dehydrogenase)
- TMSB10 (thymosin beta 10)
- RPS24 (ribosomal protein S24)
- TM4SF1 (transmembrane 4 L six family member 1)
- SLC38A2 (solute carrier family 38 member 2)
- GMDS (GDP-mannose 4,6-dehydratase)
- VCL (vinculin)
- ASPH (aspartate beta-hydroxylase)
- GPC3 (glypican 3)
- FNDC3B (fibronectin type III domain containing 3B)
- AHSG (alpha 2-HS glycoprotein)
- CP (ceruloplasmin)
- NDRG1 (N-myc downstream regulated 1)
- AMBP (alpha-1-microglobulin/bikunin precursor)
- EXT1 (exostosin glycosyltransferase 1)
- PABPC1 (poly(A) binding protein cytoplasmic 1)
- GBE1 (1,4-alpha-glucan branching enzyme 1)
- MARCKS (myristoylated alanine rich protein kinase C substrate)
- MT2A (metallothionein 2A)
- ENO1 (enolase 1)
- HMGA1 (high mobility group AT-hook 1)
- PLIN2 (perilipin 2)
- STAU1 (staufen double-stranded RNA binding protein 1)
- ATP1B1 (ATPase Na+/K+ transporting subunit beta 1)
- GPC6 (glypican 6)
- RPLP0 (ribosomal protein lateral stalk subunit P0)
- UBC (ubiquitin C)
- SERPINA3 (serpin family A member 3)
- RPS21 (ribosomal protein S21)
- RPL31 (ribosomal protein L31)
- RPS8 (ribosomal protein S8)
- SCD (stearoyl-CoA desaturase)
- P4HA1 (prolyl 4-hydroxylase subunit alpha 1)
- NPR2 (natriuretic peptide receptor 2)
- SLC16A3 (solute carrier family 16 member 3)
- MKLN1 (muskelin 1)
- APOE (apolipoprotein E)
- RPL11 (ribosomal protein L11)
- PERP (p53 apoptosis effector related to PMP22)
- RPL37A (ribosomal protein L37a)
- CPE (carboxypeptidase E)
- RPL35A (ribosomal protein L35a)
- RPL9 (ribosomal protein L9)
- TPM4 (tropomyosin 4)
- RPL34 (ribosomal protein L34)
- GNAS (GNAS complex locus)
- ITGAV (integrin subunit alpha V)
- ITGB1 (integrin subunit beta 1)
- RPLP1 (ribosomal protein lateral stalk subunit P1)
- ARIH1 (ariadne RBR E3 ubiquitin protein ligase 1)
- FMNL2 (formin like 2)
- RAB1A (RAB1A, member RAS oncogene family)
- DSCAM (DS cell adhesion molecule)
- TMEM123 (transmembrane protein 123)
- EIF4A1 (eukaryotic translation initiation factor 4A1)
- HLA-A (major histocompatibility complex, class I, A)
- EPS8 (EGFR pathway substrate 8, signaling adaptor)
- ACTG1 (actin gamma 1)
- TMEM263 (transmembrane protein 263)
- FTL (ferritin light chain)
- FAM107B (family with sequence similarity 107 member B)
- EIF1 (eukaryotic translation initiation factor 1)
- SESTD1 (SEC14 and spectrin domain containing 1)
- IFITM1 (interferon induced transmembrane protein 1)
- PTPRF (protein tyrosine phosphatase receptor type F)
- RPS5 (ribosomal protein S5)
- PITPNC1 (phosphatidylinositol transfer protein cytoplasmic 1)
- RPL26 (ribosomal protein L26)
- SEC31A (SEC31 homolog A, COPII component)
- RPS23 (ribosomal protein S23)
- ZBTB20 (zinc finger and BTB domain containing 20)
- IRF2BP2 (interferon regulatory factor 2 binding protein 2)
- MAP1B (microtubule associated protein 1B)
- RPS27A (ribosomal protein S27a)
- H3-3B (H3.3 histone B)
- B2M (beta-2-microglobulin)
- NABP1 (nucleic acid binding protein 1)
- STK17A (serine/threonine kinase 17a)
- RPS10 (ribosomal protein S10)
- MYL12A (myosin light chain 12A)
- BRD2 (bromodomain containing 2)
- SLC9A1 (solute carrier family 9 member A1)
- RPL27A (ribosomal protein L27a)
- DEK (DEK proto-oncogene)
- RPS25 (ribosomal protein S25)
- RPLP2 (ribosomal protein lateral stalk subunit P2)
- RABGEF1 (RAB guanine nucleotide exchange factor 1)
- WSB1 (WD repeat and SOCS box containing 1)
- PLOD2 (procollagen-lysine,2-oxoglutarate 5-dioxygenase 2)
- RAB7A (RAB7A, member RAS oncogene family)
- PKM (pyruvate kinase M1/2)
- NFAT5 (nuclear factor of activated T cells 5)
- LPP (LIM domain containing preferred translocation partner in lipoma)
- RPS13 (ribosomal protein S13)
- ZMYND8 (zinc finger MYND-type containing 8)
- TIMP2 (TIMP metallopeptidase inhibitor 2)
- KDM3A (lysine demethylase 3A)
- KIF21A (kinesin family member 21A)
